Organism: Homo sapiens
Source: Harmonizome dataset LINCS L1000 CMAP Signatures of Differentially Expressed Genes for Small Molecules
Set type: small molecule perturbation
Association: gene-small molecule associations by differential expression of gene following small molecule perturbation
Measurement: gene expression by L1000 assay

Increased expression (81):
1060P11.3 AARS1 ADAM28 ADAMDEC1 ADI1 ALDH2 APOD ASNS ATP6V0E2 ATP9A C1QA C1QB CA12 CA2 CADM1 CCPG1 CD163 CDK19 CDK2AP1 CFTR CLU CSF2RB CST3 CXCL14 DDIT4
DUSP22 EIF4EBP1 ENPP2 ERBB2 FAM171A1 FCGBP FEZ2 FLG HBD HMOX1 HP ID2 ID4 IFITM1 JAG1 KLK10 KLK6 KRT14 KRT6A KRT6B LAMC1 LTBP1 MMP7 MTHFD2 MTSS1
MYO10 MYO5A NIBAN1 NOTCH2 NRIP1 NRP1 PDGFC PHGDH PIGB PRKAR2B PRNP PSAT1 PSIP1 RGS1 RGS10 RNASE1 RTN1 RTN3 SGK1 SIK1 SLC4A4 SLC7A11 SPRR1A SPRR1B SPRR2B
TACC1 TATDN2 TBL1X TMT1A UBE2E1 VGLL4

Decreased expression (87):
- TUBB2B (tubulin beta 2B class IIb)
- SHC1 (SHC adaptor protein 1)
- NTS (neurotensin)
- IFRD2 (interferon related developmental regulator 2)
- PPIC (peptidylprolyl isomerase C)
- TAF10 (TATA-box binding protein associated factor 10)
- DPH2 (diphthamide biosynthesis 2)
- ADIRF (adipogenesis regulatory factor)
- BAG2 (BAG cochaperone 2)
- FASN (fatty acid synthase)
- BPHL (biphenyl hydrolase like)
- LUM (lumican)
- MCM10 (minichromosome maintenance 10 replication initiation factor)
- INA (internexin neuronal intermediate filament protein alpha)
- RPRD1A (regulation of nuclear pre-mRNA domain containing 1A)
- ARFIP2 (ARF interacting protein 2)
- KCTD14 (potassium channel tetramerization domain containing 14)
- ARMCX1 (armadillo repeat containing X-linked 1)
- KRT19 (keratin 19)
- HLA-DQB1 (major histocompatibility complex, class II, DQ beta 1)
- CLDN7 (claudin 7)
- SPATS2L (spermatogenesis associated serine rich 2 like)
- ASCC3 (activating signal cointegrator 1 complex subunit 3)
- RFC5 (replication factor C subunit 5)
- SOX4 (SRY-box transcription factor 4)
- SRSF6 (serine and arginine rich splicing factor 6)
- G0S2 (G0/G1 switch 2)
- CEACAM6 (CEA cell adhesion molecule 6)
- SLC2A10 (solute carrier family 2 member 10)
- KRT8 (keratin 8)
- GINS1 (GINS complex subunit 1)
- TLCD3A (TLC domain containing 3A)
- KRT18 (keratin 18)
- PIGP (phosphatidylinositol glycan anchor biosynthesis class P)
- KIF5C (kinesin family member 5C)
- COL1A2 (collagen type I alpha 2 chain)
- MYCBP (MYC binding protein)
- MRPL12 (mitochondrial ribosomal protein L12)
- IGF1 (insulin like growth factor 1)
- COL3A1 (collagen type III alpha 1 chain)
- AZGP1 (alpha-2-glycoprotein 1, zinc-binding)
- NIPSNAP1 (nipsnap homolog 1)
- CCND2 (cyclin D2)
- ASPH (aspartate beta-hydroxylase)
- SERPINE1 (serpin family E member 1)
- DHRS2 (dehydrogenase/reductase 2)
- TRIP13 (thyroid hormone receptor interactor 13)
- GSTT1 (glutathione S-transferase theta 1)
- S100P (S100 calcium binding protein P)
- KRT7 (keratin 7)
- S100A13 (S100 calcium binding protein A13)
- KCNJ15 (potassium inwardly rectifying channel subfamily J member 15)
- DLK1 (delta like non-canonical Notch ligand 1)
- HACD1 (3-hydroxyacyl-CoA dehydratase 1)
- P4HB (prolyl 4-hydroxylase subunit beta)
- RND3 (Rho family GTPase 3)
- CDH2 (cadherin 2)
- BCHE (butyrylcholinesterase)
- SLC38A1 (solute carrier family 38 member 1)
- ABCB6 (ATP binding cassette subfamily B member 6 (LAN blood group))
- BDH1 (3-hydroxybutyrate dehydrogenase 1)
- RNF128 (ring finger protein 128)
- MRPL17 (mitochondrial ribosomal protein L17)
- HCAR3 (hydroxycarboxylic acid receptor 3)
- NEFH (neurofilament heavy chain)
- MRPS30 (mitochondrial ribosomal protein S30)
- EIF5A (eukaryotic translation initiation factor 5A)
- RXYLT1 (ribitol xylosyltransferase 1)
- EDNRA (endothelin receptor type A)
- VCAN (versican)
- ENO1 (enolase 1)
- MRPL57 (mitochondrial ribosomal protein L57)
- TREM1 (triggering receptor expressed on myeloid cells 1)
- CD24 (CD24 molecule)
- CRIP1 (cysteine rich protein 1)
- CDH11 (cadherin 11)
- PNKP (polynucleotide kinase 3'-phosphatase)
- SPART (spartin)
- RGS5 (regulator of G protein signaling 5)
- TBX3 (T-box transcription factor 3)
- MYBPC1 (myosin binding protein C1)
- TCTN1 (tectonic family member 1)
- TOX3 (TOX high mobility group box family member 3)
- HLA-DQA1 (major histocompatibility complex, class II, DQ alpha 1)
- APOA1 (apolipoprotein A1)
- TMEM223 (transmembrane protein 223)
- CCN2 (cellular communication network factor 2)

Gene list: BRD-K44227013_ponatinib_HEPG2_24_h_1.11_um
